Organism: Homo sapiens
Source: Harmonizome dataset LINCS L1000 CMAP CRISPR Knockout Consensus Signatures
Set type: gene perturbation
Association: gene-gene associations by differential expression of gene A following perturbation of gene B
Measurement: gene expression by L1000 assay

Increased expression (249):
TACSTD2, PHLDA1, CA2, ADO, NCOA3, ALDH5A1, DNAJA3, SLC6A14, SMC1A, FN1, SORL1, LAMP3, ANOS1, EIF2S3, SEC14L1, ARHGEF3, TARBP1, LMO2, CSTA, MYH10, KYNU, TGM2, NPIPB3, LEF1, EPCAM,
PROM1, TCTA, EGR2, SNCA, NPY1R, FGF13, MUC5B, HIRA, MSMB, EHD3, COG7, C7, CYP4B1, CEACAM6, KRT6A, WDR7, PODXL, TSPAN13, KRT13, RAD23B, GALNT14, S100P, FGG, COL4A3, ATP6V1D,
SGK1, MAGEA3, IRS2, PEA15, SPRR3, ELF5, SOBP, LDB2, PTPRK, ATP6V1C1, HEY1, ZBED2, NEFH, ALCAM, EPAS1, IER5, HSD17B6, GNAS, CDKN1A, QPCT, HACD3, XIC, NUAK1, FCN3, KRT14,
CEACAM5, PCTP, CANX, PNMA1, TBC1D8, VEGFA, CDH1, ANXA3, APOLD1, ZNF185, KRT19, LY75, PDLIM5, TMSB15A, IL1RN, DKK3, TSPAN7, MPHOSPH8, SLPI, AQP3, HECA, HACD1, GREB1, SATB2, GSTA1,
CLCA2, SELL, MEF2C, NCF2, PEG3, CD93, ASAP1, SERINC5, RET, CD40, C5AR1, NARS1, HSPA4, DDX21, TNNC1, FABP4, MAGEA4, MARF1, ST13, RNF128, SIK1, RFC5, ITPRID2, CHST15, PLK2,
ARL4A, HSPD1, TTN, CELSR2, MLPH, ADGRG6, ZNF652, TAP1, SH3YL1, NEBL, DDX42, HBD, HBB, IRS1, SSR3, VIPR1, KHNYN, MOAP1, TIE1, GNE, AREG, FXYD3, TUG1, NCALD, BMP7,
PTP4A1, ARHGEF9, FBXO21, GUCY2C, PRKCB, CDH5, MYL2, GPD1L, EGFL6, USP9X, STATH, SOX11, TOMM20, NCOA4, SYT17, MAGED2, CYTL1, WT1, RRM2, VWF, PDIA3, CKM, BACH2, SIRPA, S100A14,
STARD7, TRIB2, FABP7, SMPX, SH3BGRL, POU4F1, FXYD6, RREB1, MSMO1, CPT1A, BCL2L2, MAVS, MAGI2, HCP5, MCL1, PLCG2, ITIH3, ARHGEF4, NUP50, TIMM17B, SERPINB5, BEX4, TXNL4B, TCAF1, KDR,
HIC2, DUSP4, COBL, MAGEB2, NEAT1, DAXX, HHEX, ACP5, ARFGEF2, CYP2B6, LIPG, GPRC5A, ARIH1, PDE4B, RETREG2, PAPSS2, NPTXR, BTN3A2, GOLGA8A, PRKCH, JUP, FGFR3, FMR1, SIAH2, GABRP,
PDE8B, CYP2A6, KAZN, PCLO, DIPK1A, MAP4K4, GALC, EDNRB, ANO1, SLC22A5, MBNL1, KRT18, THBS1, CHP1, ORC1, GANAB, ADSS2, XK, PIP4K2C, TRIM58, CASP2, CD52, SLC39A8, MSLN

Decreased expression (249):
CD320, CXCL14, HSPB1, CHAC1, PLOD2, SNX7, TUBB2A, RNASE1, CLEC2B, REG3A, REG1A, RPS4Y1, COL1A2, LOX, LPAR1, KDM5D, TPSAB1, COL3A1, ECI2, FCGRT, TIMM22, MDFIC, VTCN1, MKNK1, SELENOW,
BPHL, AKR1B10, MFAP2, MXRA8, COL6A2, FST, AKR7A3, PLS3, COMP, SCGB1D2, ADAM9, CDCA4, PGGHG, CRLF1, PDLIM4, RAMP1, SERPING1, TMEM176A, ALDH2, PLAAT3, PLA2G2A, SSBP2, C1QTNF3, TNC, TLCD3A,
PKM, AKR7A2, CLCA1, TAGLN2, GNG12, MMP1, GMDS, PLTP, F13A1, GATM, PTGDS, CIDEC, HOXC6, SST, IL13RA2, CTSK, CPM, SMYD3, REG1B, NAT1, TMEM45A, SERPINF1, TUBB2B, IPO13, POLR2L,
GJA1, CFH, PLIN1, ABHD14A, SRM, PDGFRA, S100A2, VSIG4, BDKRB1, GFPT2, MMP3, CEMIP, PMP22, DDX3Y, EVI2A, SLC29A1, SRC, CIDEA, CEL, DCXR, P4HA1, CD99, IFITM2, MSRB1, CRYBG3,
MOXD1, TXN, BAD, IGFBP6, FBLN1, ALDH1A3, COLEC12, JAM3, CD2, RBPMS, TBCB, CA12, GPR88, FBN2, BIN1, DENND2B, CALR, TSPO, LOXL2, ZIC1, SELENOF, PLAAT4, DEFA5, ANO3, OSR2,
SPP1, CYB5A, ZBTB18, TNFAIP8, APOD, CD48, FASN, CILP, COL6A3, TMEM176B, FSTL1, PCOLCE, VKORC1, DPP4, KRT20, LTBP2, BAG2, CD163, EIF4EBP1, CTSZ, POLR2I, FCGBP, SRPX, MBL2, AURKB,
ALOX5AP, AXL, MS4A6A, LOXL1, TUBB3, PIN1, PPP1R1A, DDR2, CRYL1, GET3, TMEM14B, PLAU, NINJ1, TECR, GALNT2, ERCC1, VPS72, OAZ1, OLFML2B, MTA1, VWA5A, LYRM4, HPGD, SCGB2A2, SREBF1,
SNRNP70, ADAMDEC1, PEPD, PPIC, MLLT3, ARL2, ASPH, NINJ2, NME1, FGFR1, PAMR1, ADISSP, CFI, SRPX2, MRPS12, CTSE, NPRL2, ABCA1, THBS4, NDUFA7, S100A11, HOXB2, AKR1C1, PFKL, TSKU,
CYBC1, COPE, LTBP1, SRGN, MCUB, GBE1, AHNAK2, LY96, MMP7, PDGFRL, RCAN3, RABAC1, RGS3, PMF1, NDP, BMP4, CACNA1A, SPON2, GSTM3, COMMD3, STX8, ACO1, HERPUD1, ABCD3, PRRX1,
HSPA2, PAM, GADD45GIP1, PRDX4, F2RL1, LSR, ENPP2, ENO1, GLS, RUVBL1, IMPA2, BST2, NARF, AGR2, PSAT1, NSMF, EGLN3, CHEK2, LRRC17, CNOT3, PSMB3, DEFA6, GALNT10, TPBG

Gene list: AGTR2
angiotensin II receptor, type 2. The protein encoded by this gene belongs to the G-protein coupled receptor 1 family, and functions as a receptor for angiotensin II. It is an intergral membrane protein that is highly expressed in fetus, but scantily in adult tissues, except brain, adrenal medulla, and atretic ovary. This receptor has been shown to mediate programmed cell death and this apoptotic function may play an important role in developmental biology and pathophysiology. Mutations in this gene are been associated with X-linked mental retardation. [provided by RefSeq, Jan 2010] (NCBI Entrez Gene Database, 186)
Link: https://ncbi.nlm.nih.gov/gene/186
